CPC006 HCC515 24H-niguldipine hydrochloride-10.0
Homo sapiens, Enrichr library LINCS L1000 Chem Pert

Set type: genes differentially expressed after treatment with a drug or compound
Resource: https://clue.io/

Up-regulated or higher (26):
- ABI2 (abl interactor 2)
- ALMS1 (ALMS1 centrosome and basal body associated protein)
- BET1 (Bet1 golgi vesicular membrane trafficking protein)
- CACNA1D (calcium voltage-gated channel subunit alpha1 D)
- CDK4 (cyclin dependent kinase 4)
- CFAP68 (cilia and flagella associated protein 68)
- CIZ1 (CDKN1A interacting zinc finger protein 1)
- CLN8 (CLN8 transmembrane ER and ERGIC protein)
- CLTA (clathrin light chain A)
- COL1A1 (collagen type I alpha 1 chain)
- CYP2E1 (cytochrome P450 family 2 subfamily E member 1)
- CYP2R1 (cytochrome P450 family 2 subfamily R member 1)
- ESYT1 (extended synaptotagmin 1)
- FAIM (Fas apoptotic inhibitory molecule)
- FN1 (fibronectin 1)
- HIGD1B (HIG1 hypoxia inducible domain family member 1B)
- IDUA (alpha-L-iduronidase)
- INVS (inversin)
- KIAA0753 (KIAA0753)
- NAXD (NAD(P)HX dehydratase)
- OAT (ornithine aminotransferase)
- PMAIP1 (phorbol-12-myristate-13-acetate-induced protein 1)
- PMM2 (phosphomannomutase 2)
- PTK2B (protein tyrosine kinase 2 beta)
- PWP1 (PWP1 homolog, endonuclein)
- RNF34 (ring finger protein 34)

Down-regulated or lower (22):
BCLAF1, LSR, CHRNA4, ANKRD12, PIGB, PTPN21, FOLH1, ANKRD2, EED, AMD1, TRAM2, COL10A1, NPEPL1, PUF60, BABAM2, ADGRE3, H2AC8, STAT5B, DUSP3, ATP6V1D, ARL1, LINC00574
